Gene list: MYC
Species: Homo sapiens
Database: Harmonizome dataset LINCS L1000 CMAP CRISPR Knockout Consensus Signatures
Description: v-myc avian myelocytomatosis viral oncogene homolog. The protein encoded by this gene is a multifunctional, nuclear phosphoprotein that plays a role in cell cycle progression, apoptosis and cellular transformation. It functions as a transcription factor that regulates transcription of specific target genes. Mutations, overexpression, rearrangement and translocation of this gene have been associated with a variety of hematopoietic tumors, leukemias and lymphomas, including Burkitt lymphoma. There is evidence to show that alternative translation initiations from an upstream, in-frame non-AUG (CUG) and a downstream AUG start site result in the production of two isoforms with distinct N-termini. The synthesis of non-AUG initiated protein is suppressed in Burkitt's lymphomas, suggesting its importance in the normal function of this gene. [provided by RefSeq, Jul 2008] (NCBI Entrez Gene Database, 4609)
Link: https://ncbi.nlm.nih.gov/gene/4609
Set type: gene perturbation
Association: gene-gene associations by differential expression of gene A following perturbation of gene B
Measurement: gene expression by L1000 assay

Increased expression (250):
SSBP2, DLK1, IFI6, IGFBP5, SRPX, PROM1, GSTM3, SCGB2A2, CXCL12, PLCB3, PDGFRA, PEG10, AMIGO2, MGP, SFRP1, PAPSS2, TUBA1A, BHLHE41, SYNM, PBX3, DPYD, DKK3, ALCAM, NTRK2, CXCL14,
COLEC12, TFF1, SCG5, PBX1, MX1, GNAS, FABP4, RECK, TLR4, MT1X, FHL1, GSDME, GOLGA8H, IFI27, TLE4, MLPH, SERPINE2, CHGB, GREM1, ECM1, ZFP36L1, ACKR3, PEG3, NRCAM, KCTD12,
TFF3, PENK, THBS1, KRT7, MEN1, NAP1L3, CHST15, MAB21L2, MAF, RASSF2, EEF1A2, SLC1A1, SPARC, C14orf132, GALNT7, TFPI, TM9SF3, APOD, FBN2, MT1F, COL14A1, LIPG, MT1G, SOX9, IFI44L,
MT1E, GALC, NELL1, MX2, KDM3A, COL6A3, PLCB1, NT5E, AKR1B10, SIDT2, DEGS1, MRC2, PNMA2, RPS6KA2, SDC4, PLAT, SLC18A1, PTN, LOXL2, FCGBP, MTMR11, ARHGAP29, ELK3, GULP1, IL1B,
COG7, RRBP1, TKTL1, ZEB1, LY75, SCN3A, HERC5, RGS5, ABCC3, FBP1, CAMK2N1, FEZ1, WLS, CD44, SOBP, BDH2, SPAG16, NID1, MMRN1, ABCA8, AHR, KCNJ16, NLGN4X, NEBL, COPG1,
HLA-B, QKI, ATP2B1, CD302, JCHAIN, TOX, SCGB1D2, IFIT1, VCL, MT1H, ROBO1, CASP2, MBD1, PRUNE2, MKNK2, PCSK1N, ARMCX2, ZW10, SPOCK1, VWF, SCGB2A1, ISG15, TRPS1, MYH11, IFI44,
VEGFC, CYP1B1, TBX3, EDN3, HS2ST1, FBN1, SPINK1, MEF2C, SERPINB6, CASP10, APLP2, CYRIA, RRAGD, FN1, SGCE, BRCA1, BST2, NRIP1, MYOT, HEG1, WNT5A, SH3BGRL, CRABP1, HMG20B, MME,
AHCYL1, PBLD, NUPR1, IL1R1, IFI16, RFTN1, CKM, BEX3, LAMP1, G0S2, AOC1, CPQ, AKR7A2, ABAT, NOVA1, NES, MMP2, ARMCX1, MT1HL1, HEPH, LAMB1, CD93, SERPINA5, PDCD4, MGLL,
ANPEP, SEMA5A, DDX60, C5AR1, MVP, COL15A1, TNPO1, ADGRL4, STAT1, PADI2, SLC2A10, ZEB2, TEK, GABRP, ZCCHC24, CADM1, GIMAP6, DCN, PDGFC, INAVA, OGN, TSPAN7, TRIM8, LMO3, ZFHX4,
ZMAT3, TUBB2B, MT2A, ADCY9, PLIN3, SNCA, INSM1, F2R, DMBT1, ATP6AP2, IGSF3, LRRN3, NDRG4, MARCKS, G6PD, C1orf115, STT3A, DST, TPP1, AQP1, ELAPOR1, AGR2, LARP6, THBS4, ALDH9A1

Decreased expression (250):
NUSAP1, CKS2, CEMIP, YME1L1, E2F2, BTG3, ODC1, LTF, CITED2, CLDN1, SLC27A2, LYPLA1, PTER, WFDC2, DUSP2, RPS4Y1, MRPS30, CYP4B1, MAP7, HSPE1, CYB5A, STEAP1, NME4, CST7, CP,
PAICS, HSPA1A, S100A9, HP, IMPA2, PMAIP1, CARMIL1, HSPA14, PCLAF, ANXA3, NME1, DNAJA1, YAP1, TPM4, PNO1, CYC1, PTGER3, GZMA, SRSF10, COPS2, RCN2, MYO1B, PSMA3, FIS1, CXCL11,
EML4, RPL10, PRDX2, PPM1H, CXCR4, IDI1, THAP11, MRPL19, ANXA2, SRSF7, PDSS1, RAB5IF, EIF4A3, MMP12, PNN, ELANE, PHACTR2, SCEL, ASNS, RSL24D1, TFAM, ATP5F1C, ELOC, CAPN1, GADD45G,
TCP1, TMEM14B, MTPAP, PDHX, CD8A, EIF3J, NOP16, GZMB, CPA3, CHORDC1, TFRC, CLNS1A, HSPD1, PDCD10, GLRX3, ESRP1, HPGD, PAK1, HOXB2, FAM30A, NHERF1, SFPQ, H1-0, RANBP1, NCK1,
CCL20, SNRPD1, SERPINA3, CREBZF, SELENOT, PUF60, S100A2, KANSL2, GZMK, NR4A2, MNDA, CXCL10, CENPX, ETS2, GZMH, CDCA4, TPD52L1, LRRC15, ITGB1BP1, MPZL2, PON3, ECHDC3, NMD3, RAB32, POP7,
MMP9, GRPEL1, RIDA, CXCL13, NCAPD3, SPR, H2AC8, SLC1A3, NARS2, YRDC, UPK1B, RBM38, ZNRD2, PTS, WT1, NDC1, RRS1, SNRPE, CORO1C, SLCO4A1, GATA2, CGA, SPTAN1, MRPS28, FOLR1,
MCM5, TRAM1, ATG5, SERPINH1, ETF1, ACP1, H2AX, FRS2, TLCD3A, TMEM70, SMIM8, SPTSSA, NCBP2, ATP5PF, SELENOP, GAB2, CCDC86, EIF1AY, NIT2, HPN, TSPAN6, MRPL13, ITGA6, ALDH7A1, ELAVL1,
GLUL, MRPS7, CFB, CCNC, MRPL11, SUMO3, TRIP6, FOXC1, MRPL18, MRPL42, TPSAB1, TARP, KIF5B, ELL2, ARMC1, SLC15A2, GTF2A2, DCTN6, H2AC25, B3GNT2, SERPINB3, MSMB, TCTA, KLK7, HSPA6,
LGALS2, MCM10, NKG7, MED17, SNTB1, TMEM126B, H2BC5, SIK1, GCH1, POLE2, PSMD14, SFTPA2, PSMB5, HMGB3, TCF7L2, TPRKB, COX17, S100A8, UQCRFS1, NIP7, HOXB7, RCHY1, ANAPC15, GPRC5A, MOB4,
S100A12, ANGPT1, PFDN4, MAD2L1, COMMD10, PAK1IP1, LSM3, GNAO1, LSM5, SNRNP25, PSMA6, RFC4, CXCL9, PSMD12, FASTKD3, NNT, NDUFB6, MPO, ATAD2, SRP72, PKP2, PRF1, EEF1E1, FZD5, TXNL4A
